psoriasis DOID-8893 human GSE32407 sample 836
Homo sapiens, Enrichr library Disease Perturbations from GEO

Study: GSE32407
Set type: genes differentially expressed in disease samples or models against controls
Resource: http://www.ncbi.nlm.nih.gov/geo/

Up-regulated or higher (337):
RAPGEF4, SH3GLB2, TTPAL, UGCG, NDRG4, GREM1, S100A7, RAMP3, EYA2, SLC5A1, PLSCR1, CORIN, NBPF14, HAL, DSN1, CCL2, MEST, MSMB, IGLV1-44, CEP70, PSPH, PRRG4, CAMTA1, EIF2S3, KRTAP4-7,
THY1, PCOTH, KCNJ18, SPAG1, KRTAP2-4, GGH, MLIP, OMD, KRT31, CYP1A1, GATC, ING3, PSG4, MPHOSPH8, HSPA4L, PABPN1, AQP1, KRT9, GPRC5D, FABP5, LRRC2, CRABP1, PRSS12, GSTT2, CXCL9,
IGKC, ADAP2, KLHL5, MYO1E, SPRR2B, KRTAP9-9, FYN, CLIC3, GATAD1, FNDC3B, NPIPB15, SMC6, ABT1, NUDT1, CDR2L, GLTP, SERPINB4, SLURP1, RBBP5, TNFAIP3, POLR2J2, TNFAIP6, ARHGEF26, BDKRB2, TNNI2,
NPIPB3, MAD1L1, LDAF1, SLC39A7, WDR41, PROCR, CDSN, JCHAIN, RFWD3, HPSE, IREB2, LSM14B, SPATS2L, STEAP1, CCN1, KRTAP1-1, PMAIP1, CDC37, SOWAHC, TGM3, KDM5D, TMEM230, VCAN, DSG1, CCNL2,
KRT83, TSPAN5, SETP4, GPX2, CDA, RPGRIP1L, F2R, SCGB2A1, GEM, SQLE, FABP7, EGR1, DDX3Y, OSTF1, TUBB2A, BHLHE40, KRTAP1-3, ZNF264, SLC7A11, ALOXE3, CRCT1, LYN, DSC1, CREB5, SLC38A1,
EHD3, ATM, EREG, PNPLA3, EIF1AY, DKK2, RBM41, RGS13, PSMB8, KLK5, GAA, MS4A2, ELL3, HAUS3, DNMT3B, GALNT6, VPS37B, SLC18A2, FBLN2, OLFML2B, ELOVL6, CALML5, FAS, RIT1, IL36RN,
FCGR3B, LAD1, DSG3, TIPARP, ELANE, TAC1, SPRR1A, RPS4Y1, MFAP5, XAF1, IFI27, PINLYP, MATN4, ANGPTL7, AKR1B10, KRT33B, POU3F1, SERPINA3, PBLD, TRIM22, CAPN15, PTPN4, CD24, IL36G, OIP5,
CD248, PTGFR, GABBR1, HSPA6, TPM4, COMP, GOLGA5, MEX3D, DNAJC7, ETV6, ZNF652, ENTPD3, DUSP14, ETNK1, UPB1, TRMT2B, EIF4G3, FAM107A, RORA, OGDH, CHRNA9, ECHDC1, GLIPR1, NR1D1, BHLHE41,
CTAGE9, NUP58, SGCG, NELL2, TMEM38B, SDF4, KRT34, H1-0, SELP, GGCT, IFI44L, F2RL1, GOLM1, STX17, NMU, KLK6, RNF125, ASPA, GPATCH2, MIR22HG, TNFRSF12A, CD34, LIMCH1, CTDP1, ARG2,
ANXA9, CA6, PRRX1, BNC2, SLC68A1, BAX, GBP1, MRPL19, PCSK1N, ZC2HC1A, SLC6A14, SRGN, GOLGA2P7, NT5E, IGKV1OR2-108, TPP2, CYP4F2, PRR4, OAS3, KCNJ12, NBEAL2, PRKY, MAFF, FAT1, LUM,
UBXN7, FKBP14, CHAC1, THBS4, CPZ, KRT33A, C1QTNF3, HLA-DRB4, HSPA2, DAB2, CDH1, IGHG2, NRBP1, PTGS1, BBS7, AKIRIN1, PRG2, PIBF1, C21orf91, LAMC3, CEP112, ELN, HYMAI, MCC, UPK1A,
CMAHP, CYP2C18, DYNLT3, CXCL10, GBF1, FAIM, ACP3, ARG1, DBN1, DDA1, S100A8, KRAS, EMP3, RASGRP1, ARL15, OLAH, AADAC, YIPF5, LTF, ALOX12B, ABCC4, LOC100510692, LPAR6, CCN2, HCAR3,
PRG4, SERPINB7, CILP, KRT37, FBN1, TENM1, YOD1, BMAL2, IGKV4-1, CTSG, GUF1, PCYOX1L, SCN3A, PLAAT1, HOMER2, RASGRP3, MFSD6, GOLGA8B, RASSF9, ACIN1, CYAT1, MFAP2, EMSY, PXDN, IGLC7,
ACKR4, UBD, ZSCAN31, KLK7, PER1, NR1D2, RIGI, COMMD10, ATP12A, USP9Y, CDC7, TPSB2

Down-regulated or lower (263):
MYRIP, SERHL2, TMPRSS11E, TMEM158, INSIG1, CRISP3, ZNF177, ORAI3, ZDHHC24, CD83, RABEP1, LOC100510495, LINC00342, MAL, KRT18, SLC24A3, LIMS2, MIA, H1-2, PCP4, BORA, FLNC, MBP, TAF5, NCF2,
OSGEPL1, HAO2, ATP6V1B1, SMUG1, WNT2, PUDP, MYH3, FHIT, ST3GAL5, FGF7, CACNA2D2, SH3BGR, CYP4B1, CHST7, PLN, MAOB, ELAPOR1, EIF5A, KIF13A, ZFP30, HBA1, BCKDHA, BMAL1, FMO1, THNSL2,
ZNF137P, NANOG, SLAMF8, ADAMTSL3, ELP5, MMP9, ACTA1, NLRP2, CD2, RELN, COPG2IT1, MAP1S, MMP28, CD1E, ACTG2, GGTLC1, HSD11B2, SCAMP4, HMBOX1, GSTT1, S100B, SLC27A5, LINC00339, SNHG17, NQO2,
PHYHIP, OPLAH, FA2H, CCL27, PRR15L, GGT1, TMEM223, IGFBP3, H2AC25, FOSB, ZNF189, ERAP2, PC, C1orf56, STAC, ACP5, ALDH1B1, XIST, ALDH1L1, CD48, DHRS9, HSD17B6, RCAN2, WIF1, ACSBG1,
MAVS, CD3D, MDM4, UCP2, PRRC2A, PTGDS, WDR5B, CCL21, IL1R2, SOAT1, SALL2, CLSTN3, CSPG4, MRPL2, DUSP1, HMGCS2, C3, PLA2G7, CYP26B1, GSTM5, ITGAX, P2RX1, PCTP, DNAH17, VPS37A,
CCR2, HLA-DQB1, MAP1LC3C, TNFRSF1B, PLEKHO2, ACOT2, DKFZP564C152, RAB3A, FCGBP, NUDT6, RARRES2, GSTM1, MYL9, HGD, CYP2B7P, FAM149A, ACSM3, SLC27A6, TIMM22, IL2RG, LMF1, TMEM187, STIMATE, ZRSR2, SCNN1B,
GPM6A, WFDC1, PGBD5, TMEM97, CYTL1, CMA1, MAPK14, FZD3, CLDN8, RARRES1, ERC1, EMC3, CLIP3, RAB3B, NPTX2, HACD1, APOBEC3B, ZNF768, SRD5A1, GSR, XAB2, ACTC1, CAVIN2, CX3CR1, LOC100287515,
KCNMB1, ZDHHC11, MLPH, BPY2, PLS1, AGT, KRT35, STMN2, CKMT1A, TNS2, SF3A2, TFEB, BEAN1, ALDH1A2, CNN1, SAMM50, SPEG, PRKCB, SELE, EFHD1, ZNF83, CIDEA, FHOD3, WNT4, SOD3,
CASQ2, VNN1, AOC1, ROR2, BTC, OCA2, HOXB2, SIM1, GTF2H4, KRT85, PNPLA4, MYH11, ZNF415, ECH1, PLGLA, CHI3L1, LIFR, CD1C, TSPAN15, SLC17A5, DIRAS3, ECHDC3, SYNM, WDR33, IL20RA,
ZNF211, KRT32, MDK, ADCY8, TWSG1, LMOD1, CPOX, KCNJ2, DAPK3, FAR2, FKBP5, TIMP4, ADRA2C, ZBTB16, ADGRG2, AGPAT1, LTB, HOXC11, REEP1, TMOD1, RAMP1, GGT2P, NCKAP1L, NEDD4L, DLK2,
CCL18, WDR6, IL2RB, SH2B2, PDE6A, LOC100510224, ADTRP, CRAT, KRT15, ZNF574, FBP1, PDK4, RASL12
